# Busulfan-3 mg/kg in Corn Oil-Rat-Liver-1d

Organism: Rattus norvegicus
Source: Enrichr library DrugMatrix
Set type: genes differentially expressed in rat or human cells and tissues after a compound
Resource: https://ntp.niehs.nih.gov/drugmatrix/

Up-regulated or higher (310):
Abcb11, Abcc6, Abi1, Acad8, Acadl, Acads, Acadvl, Acox1, Acsl4, Adamtsl4, Adh1c, Adh4, Agl, Agxt2, Aifm1, Alb, Amfr, Anapc11, Anapc5, Ang, Aph1a, Apoa1, Apoa2, Apoe, ARD1,
Arf5, Arl1, Asgr2, Asic3, Atp6v1c1, Baat, Bcas2, Bckdhb, Bsg, Btbd2, C13h1orf115, C1s, C3, C4bpa, C5h1orf210, C8b, C9, Ca3, Cavin3, Ccdc47, Ccs, Cd302, Cdc42, Cdh1, Ces1c,
Cfi, Cisd3, Clic2, Clpp, Clu, Cmc1, Cnot2, Cnpy3, Coa5, Col18a1, Col5a1, Comt, Copb2, Cope, Cox19, Cox7a2l, Cp, Cpb2, Cpn1, Cpt1a, Crot, Csad, Cth, Ctsc, Cuta,
Cxcl1, Cyp17a1, Cyp2a2, Cyp2c22, Cyp2c6, Cyp51, Degs1, Desi2, Dhrs1, Dhrs3, Dio1, Dlc1, Dnajc3, Uox, Dpys, Echdc2, Eef1b2, Eef1g, Eif4ebp1, Emc3, Erp29, F10, Fabp7, Fads2, Fahd2a,
Fam32a, Fbxo9, Fbxw11, Fbxw5, Fcna, Fetub, Fgb, Fkbp1a, Fmo1, Foxa2, G6pd, Gadd45a, Galnt5, Gbe1, Gc, Gdf15, Glyatl2, Gmppa, Gnb1, Gne, Grhpr, Grn, Gstm1, Gsta3, Gstt3, Hadh,
Higd2a, Hpn, Hrg, Hsd17b6, Iah1, Id3, Idi1, Igfbp3, Ilk, Inpp5f, Isyna1, Itih3, Itm2c, Ivd, Kansl2, Pnp, Klkb1, Lamp1, Lamtor4, Lcat, Lipc, Lman2l, LOC120101643, LOC685548, Lrp1,
Lrpap1, Lrrfip2, Mat1a, Mat2b, Mbd3, Mbl1, Mgat2, Mgat4b, Mgmt, Mif, Mpc1, Mrps11, Mrps25, Mrps5, Msmo1, Msrb1, Mst1, Mtarc1, Mtarc2, Mvk, Myd88, Naxd, Naxe, Ndufa3, Ndufb7,
Ndufb8, Ndufs2, Ndufs7, Nedd4, Nedd8, Nipsnap1, Nit1, Nme2, Nr1h3, Nrbp2, Nudt21, Nupr1, Orm1, Os9, Osgin1, Ostf1, P4hb, Pacsin3, Pbld1, Pdia3, Pemt, Pfkfb1, Pgap6, Pigu, Plau,
Plg, Pmpca, Pmvk, Pnrc2, Polr2i, Pon1, Prdx4, Prelid1, Prkag1, Prkd3, Prph, Psmb10, Psmb3, Psmb9, Psmd6, Psme4, Puf60, Rab29, Rarres2, Rbm25l1, Rdh10, Rdh11, Rdh7, Reln, RGD1309362,
RGD1565157, Rnf10, Rnf139, Rpl18, Rpl23, Rpl32, Rpl39, Rpl6, Rps19, Rps3a, S100b, Samm50, Sar1b, Scarb1, Sdc2, Sdf2l1, Sdf4, Sdhb, Sec22b, Selenop, Serp1, Serpina10, Serpina11, Serpina3c, Serpina3m,
Serpina3n, Serpind1, Serping1, Sft2d1, Shmt2, Sigmar1, Slc10a1, Slc22a18, Slc22a7, Slc2a2, Slc37a4, Slc7a7, Slco2b1, Slpi, Snrnp25, Sod1, Sod2, Sparc, Spcs3, Srp72, Srsf5, Stard10, Suclg1, Sult1e1, Sumo3,
Swi5, Taldo1, Tln2, Tmbim6, Tmed10, Tmem176a, Tmem205, Tmem223, Tmem98, Tnf, Tnfrsf9, Tprg1l, Tpsb2, Tram1, Trap1, Trappc6a, Tst, Tuba1b, Txnip, Ube2z, Ubl4a, Ubqln1, Ugp2, Ugt2b15, Usf2,
Uso1, Usp3, Usp5, Vtn, Wbp1l, Wfdc2, Ypel3, Zeb1, Zfp36l1

Down-regulated or lower (290):
Rbp1 Rab5if Skic8 Havcr1 Acaa2 Mcee Ahcy Rps10 Itih4 Tmed2 Cbs Cyp3a18 Mrps7 Ufsp2 Bcap31 Crem Popdc2 Eif5 Cyp4f6 Hao2 Tat Zfp260 Rrp7a Hnrnpm Vdac3
Rdh16 Pgam1 Cyp1a2 Ttn Mrps30 Peli1 Vps51 Kcna2 Apcs Cyp2e1 Hacl1 SULT1C1 Pigr LOC100125365 Pabir1 Esd C1qbp Adipor2 Txn1 Rpl10 Acox2 Maob Carhsp1 Mgst1 Cyp7a1
Stac3 Rbis Ldha Atp5mc3 Cox7b Lrp6 Selenow Amacr Tmem14c Tcp1 Uqcrh Camk1 Tubb4b Tars1 Ndufa5 Arf4 Cib2 Mdh2 Fasn Timm10 Aadac Vdac2 Akr7a3 RGD1564906 Ak3
Ssna1 Capn15 C4bpb Glul Hspa5 Psma5 Atp5pb Mpst Spp2 Trappc13 Fabp1 Ddx24 Cul3 Psma4 Tmed7 Akr1c14 Slc27a2 Perp Ca5a Sert1 Arap1 Mrpl41 Aldh3a2 Slc25a3 Atp5mc1
Tfrc Tmed9 Tbce Rida Cdkn1a Hprt1 C10h5orf15 Ddx6 Fmo5 Ldhal1 Cept1 Gck Pts Prpsap2 Rhog Slc25a30 Rcl1 Kmt2b Papss2 Akr1a1 Vegfa Glod5 Lage3 Eif2s1 Rps11
Hspa8 Tacr1 Adora3 Pttg1ip Selenof Cd74 Gda C1qb HSD3B Dcxr Itpa Rps8 Phb2 Babam2 Depp1 Isca2 Pcbp1 Cldn3 Ibsp Bola1 Dnase1l3 Grpel1 Rps6 Pecr Gnmt
Stt3b Wbp2 Acsl1 Bzw1 Hmgcr Urod CES5 Nfe2l2 Nr1h4 Nlgn2 Fads1 Ppp1r3c Kctd6 Sec11a Gjb1 Lamp2 Marchf6 Dhtkd1 Lactb2 Cox5a Dnpep Psma2 Pgk1 Smad5 Cpeb4
Adra2b Mxd4 Cdc50a Sec23b Tmem256 Clcn1 Aox1 Atp5po Hectd1 Dusp3 Mrps23 Rps17 Pck1 Calm2 Apoc1 Jagn1 Dab2ip Hspb3 Slc19a2 Rpl10a Ephx1 Pklr Syt11 Tpt1 Cd63
Eif4a1 Rnase4 Zfand6 Cdo1 Tfg Cycs Azgp1 Rps15 Tsku Lman1 Rpl12 Sdhd Cyb5a Atp5f1a Gckr Cideb Cmpk1 Dynll2 Ppif RT1-Da Nsun2 Mrps33 Tyrobp Zfp354a Inhbe
Rcbtb2 Egfr Hsd17b2 Rheb Apoa5 Nsdhl Ccl6 Brd2 Sult2a1 Mogs Map2k5 Acaa1b Kgd4 C17h6orf62-ps1 Nptxr Rab11a Helz2 Psmb4 Rnaset2 Nit2 Mrpl15 Cmbl Phlda3 Plpp3 Tmem97
Tspan12 Sub1 Macroh2a1 Cyp3a23-3a1 Cxxc5 Psmb7 Psmd2 Psma6 Gsta2 Smim7 Pon2 Son Ninj1 Psmc2 Hspe1 Sypl1 Bkgd Sult1a1 Pfdn1 Hrk G0s2 Slc39a8 Serf2 Ubl3 Cebpa
Nipsnap3a Cisd1 Ran Ndufb10 Dnaja2 Ppa1 Ethe1 Cxcl12 Slco1a1 Prdx1 Rps20 Gamt Slc25a25 Fn3k G6pc1
